Organism: Homo sapiens
Source: Enrichr library LINCS L1000 Chem Pert
Set type: genes differentially expressed after treatment with a drug or compound
Resource: https://clue.io/

Up-regulated or higher (52):
- COL1A1 (collagen type I alpha 1 chain)
- SLC27A3 (solute carrier family 27 member 3)
- SLC5A6 (solute carrier family 5 member 6)
- APBB2 (amyloid beta precursor protein binding family B member 2)
- BATF (basic leucine zipper ATF-like transcription factor)
- CRISP1 (cysteine rich secretory protein 1)
- DBH (dopamine beta-hydroxylase)
- RBM6 (RNA binding motif protein 6)
- GPR137 (G protein-coupled receptor 137)
- DLGAP4 (DLG associated protein 4)
- CTSS (cathepsin S)
- ATRX (ATRX chromatin remodeler)
- HMOX1 (heme oxygenase 1)
- CTNNAL1 (catenin alpha like 1)
- PTGER4 (prostaglandin E receptor 4)
- APOE (apolipoprotein E)
- MSH6 (mutS homolog 6)
- IGFBP1 (insulin like growth factor binding protein 1)
- CLPX (caseinolytic mitochondrial matrix peptidase chaperone subunit X)
- TRMT5 (tRNA methyltransferase 5)
- ARHGAP25 (Rho GTPase activating protein 25)
- DLGAP1 (DLG associated protein 1)
- HDAC6 (histone deacetylase 6)
- NAXD (NAD(P)HX dehydratase)
- H2BC8 (H2B clustered histone 8)
- DSG2 (desmoglein 2)
- BCKDHB (branched chain keto acid dehydrogenase E1 subunit beta)
- ASRGL1 (asparaginase and isoaspartyl peptidase 1)
- HNF4G (hepatocyte nuclear factor 4 gamma)
- AP3S2 (adaptor related protein complex 3 subunit sigma 2)
- EP400 (E1A binding protein p400)
- ANXA2P1 (annexin A2 pseudogene 1)
- CA4 (carbonic anhydrase 4)
- CARMIL1 (capping protein regulator and myosin 1 linker 1)
- CBFA2T2 (CBFA2/RUNX1 partner transcriptional co-repressor 2)
- CCL25 (C-C motif chemokine ligand 25)
- KIF5C (kinesin family member 5C)
- OGFRL1 (opioid growth factor receptor like 1)
- IFNAR1 (interferon alpha and beta receptor subunit 1)
- ALDH4A1 (aldehyde dehydrogenase 4 family member A1)
- CREB1 (cAMP responsive element binding protein 1)
- ANXA2P2 (annexin A2 pseudogene 2)
- JPT2 (Jupiter microtubule associated homolog 2)
- OXA1L (OXA1L mitochondrial inner membrane insertase)
- DICER1 (dicer 1, ribonuclease III)
- CAPN10 (calpain 10)
- SH3BP5 (SH3 domain binding protein 5)
- CCR9 (C-C motif chemokine receptor 9)
- CDH3 (cadherin 3)
- DEFB1 (defensin beta 1)
- KLHL26 (kelch like family member 26)
- SASH3 (SAM and SH3 domain containing 3)

Down-regulated or lower (27):
- SMYD3 (SET and MYND domain containing 3)
- ARIH2 (ariadne RBR E3 ubiquitin protein ligase 2)
- BMP5 (bone morphogenetic protein 5)
- CD164 (CD164 molecule)
- CD59 (CD59 molecule (CD59 blood group))
- CHL1 (cell adhesion molecule L1 like)
- GINS3 (GINS complex subunit 3)
- ISL1 (ISL LIM homeobox 1)
- ARTN (artemin)
- KCNJ12 (potassium inwardly rectifying channel subfamily J member 12)
- NRP1 (neuropilin 1)
- ICAM3 (intercellular adhesion molecule 3)
- ABCC6 (ATP binding cassette subfamily C member 6)
- ADAP1 (ArfGAP with dual PH domains 1)
- ZNF83 (zinc finger protein 83)
- ABCA1 (ATP binding cassette subfamily A member 1)
- BAHD1 (bromo adjacent homology domain containing 1)
- GNAT1 (G protein subunit alpha transducin 1)
- APOA1 (apolipoprotein A1)
- GOLGB1 (golgin B1)
- ALDH6A1 (aldehyde dehydrogenase 6 family member A1)
- ADM (adrenomedullin)
- ZNF821 (zinc finger protein 821)
- ZNF862 (zinc finger protein 862)
- ATP6V1D (ATPase H+ transporting V1 subunit D)
- OXCT1 (3-oxoacid CoA-transferase 1)
- ABAT (4-aminobutyrate aminotransferase)

Gene set: CPC006 HEPG2 6H-BRD-K60219430-10.0
